CPD002 MCF7 6H-sulfamethazine sodium salt-10.0
Homo sapiens, Enrichr library LINCS L1000 Chem Pert

Set type: genes differentially expressed after treatment with a drug or compound
Resource: https://clue.io/

Up-regulated or higher (38):
CUL9, ABCC8, CYP1A2, BICD2, IGLV6-57, AK2, DLX5, KAZN, NR0B2, CHAT, DR1, ATXN10, G3BP1, NRXN2, NR0B1, ATP1A1, EPS8L2, AKAP13, NRG1, NEMP1, IL17RC, IGFALS, CLDN7, DUSP7, DIPK2B,
PURA, EHMT1, BMP15, AQP4, PIK3R4, GYG2, CCL5, ALX3, PPCDC, NOX4, CAD, B4GALT4, ATP6V0C

Down-regulated or lower (47):
ALDH7A1 APBB2 AQP8 ARMH3 ASMT BTK CARTPT CD7 CDK5R1 CLN3 CTNNAL1 CXCR4 DAP DDX60 DENR DHRS9 DHTKD1 EBLN2 ECHDC1 FLJ11292 FN1 HK1 HSPA13 ITCH KCNK7
KPNA6 LAX1 MAP3K12 MAPK13 MAPRE2 MBOAT7 PIN1 PLXNA1 PODNL1 PPP1R14B RFPL2 RHOV RPL18 RPL31 SEC61A2 SIKE1 SLC38A7 SLC3A2 SOX11 SPPL2B TJP1 ZNF821
